Gene list: STAT3
Species: Homo sapiens
Database: Harmonizome dataset LINCS L1000 CMAP CRISPR Knockout Consensus Signatures
Description: signal transducer and activator of transcription 3 (acute-phase response factor). The protein encoded by this gene is a member of the STAT protein family. In response to cytokines and growth factors, STAT family members are phosphorylated by the receptor associated kinases, and then form homo- or heterodimers that translocate to the cell nucleus where they act as transcription activators. This protein is activated through phosphorylation in response to various cytokines and growth factors including IFNs, EGF, IL5, IL6, HGF, LIF and BMP2. This protein mediates the expression of a variety of genes in response to cell stimuli, and thus plays a key role in many cellular processes such as cell growth and apoptosis. The small GTPase Rac1 has been shown to bind and regulate the activity of this protein. PIAS3 protein is a specific inhibitor of this protein. Three alternatively spliced transcript variants encoding distinct isoforms have been described. [provided by RefSeq, Jul 2008] (NCBI Entrez Gene Database, 6774)
Link: https://ncbi.nlm.nih.gov/gene/6774
Set type: gene perturbation
Association: gene-gene associations by differential expression of gene A following perturbation of gene B
Measurement: gene expression by L1000 assay

Increased expression (249):
E2F2, SYT1, GJA1, NTS, CARMIL1, ADIRF, HMGCS1, PON2, XPNPEP1, KCNJ16, ALCAM, SNAP25, LXN, FABP5, GNG11, OLFM4, SLC12A2, LEFTY1, JAG1, MICAL2, ADD3, F2RL1, TXNDC9, CALB1, CXADR,
CLU, TOB1, CPA3, BASP1, IL33R, GPM6B, KRT20, GOLM1, ARHGAP29, IDE, MARCKS, RHOB, VTCN1, MAP7, GARS1, MT1X, CYCS, MID1, CNDP2, GALC, AKAP12, FGFR2, CHAC1, GALNT1, GRIA2,
APBB2, TFPI2, SCGB2A2, AGR2, GDF15, HEPH, GGCT, HAT1, PSAT1, VWF, ZFP36L2, TGIF1, MMD, CXCL5, COTL1, NTRK2, SLC17A3, EDN1, RASSF2, RGS1, PI3, CBR3, HMGCS2, DNAJC6, WWC1,
LAMP5, FGFBP1, SFRP4, PRKACB, TYRP1, XIC, GAD1, CTBP2, CFD, GLUD1, APOLD1, HCRT, ACE2, BIRC3, GRB7, GULP1, EVI2A, CRISP3, CXCL1, SLC3A1, RUNX3, RCAN1, CXCL6, POMZP3, PPP1R16B,
CCNB2, SLC30A1, SUPV3L1, DACH1, TRAF5, REG3A, FJX1, FST, SMAD3, RPS6KA2, MYH11, TM4SF20, PNMA8A, NGRN, TAC1, RGS20, SELE, ATP1B3, PEX11A, HOXB7, FAM107A, ANKMY2, TPSAB1, CXCL8, EIF4A3,
LSM5, SPRR3, CDH17, SMC1A, SEC61G, CXCL12, CAST, MGAM, PRSS3, HSPH1, PDK4, HSP90AA1, ARL4A, ARHGEF7, PDCD10, FANCI, EFCAB11, TARP, PPP3R1, IKZF1, PAX5, GNAI1, CAPN1, ODC1, DHCR24,
ABLIM1, DYNC2LI1, SMURF2, NANS, SYBU, TRIM29, FGFR3, RNF187, AOC1, HOXC6, HSPA1A, COL5A2, SPARCL1, FEZ1, PDCD4, CRAT, KLK10, ERG, PTPRN2, LTBP1, MT1H, MDH2, C1orf115, CALML4, GMPS,
MT1F, CHMP4A, SFN, BLNK, HOXB6, WIPI1, MINK1, LMCD1, NDE1, FAM171A1, RNF144A, BTBD1, METRN, SEMA5A, MT1E, NEK2, MTIF2, MFAP3L, MT1HL1, NAT1, DKK1, KLF5, TCIM, NUSAP1, CEACAM5,
TIMM9, DDX42, NR2F1, RRS1, SH3YL1, MT1G, ERBB4, MMP10, EAF2, CACNA1D, DOCK4, SST, GPX2, IFT27, ADI1, FXR1, TTC19, NR5A2, TEX30, CLDN5, MARCHF8, PYCARD, STON1, BMP7, CD9,
MAGEA3, IQCK, DDAH1, REG1A, KIF5C, ADNP2, GATAD2A, EML1, HSPA2, EFHC1, LSM8, PLA1A, NR2F6, GCA, FDXR, S1PR1, UGT2B28, ENPEP, ELF1, CCN4, ANXA1, LCN2, JMJD6, MID1IP1

Decreased expression (250):
CHI3L1, TIMP3, DNAJA3, SDC2, GPX3, POSTN, TCTA, SELENOP, ITM2A, ADGRG2, GPER1, FGG, CTSH, LY6E, IFRD2, PLOD2, FN1, AKR1C2, CRLF1, G0S2, PEG3, CD164, ERBB3, GSTT1, SLN,
COL1A2, DNM1L, HNMT, PLD3, COL6A3, SSBP2, RBPJ, TGFBI, LAMB3, CKM, TRAPPC3, OBSL1, STEAP3, TTN, ALB, RTN2, SIRT3, TNNC2, ITGB2, ORM1, COLEC12, HLA-DQA1, A2M, PTP4A3, ACTA1,
TLR4, ACOX2, COL3A1, SERPINF1, AZGP1, MYL1, C4BPA, CDA, DPYD, GANAB, PDE4DIP, ACTC1, TFPI, NNT, GPC3, CAPNS1, HAMP, CD14, KDM5D, YME1L1, C4BPB, SERPINA5, MYOT, HACD1, RARRES2,
MAN2A1, GSN, AKR1C1, MYL11, CES1, BCHE, POLR2D, PTTG1IP, LGALS3BP, SPART, COX7A1, CFI, HSD11B1, SFTPB, MGLL, VWA1, CD151, SLC43A3, TMEM259, ENO2, HLA-C, EXPH5, TXNIP, REEP1, MRPL12,
GAS2, MIA, SERPINA1, C5, SLC29A1, RAPSN, ENPP1, AHSG, DLK1, LCP1, EIF1AY, DAPK1, MOXD1, KLHDC3, MLLT3, CCND1, SNHG14, MCOLN1, EGR2, HLA-B, CA9, GSAP, PER3, TNNI2, HLA-DPA1,
TSPAN8, TMEM45A, CYP27A1, MAPK13, APOA2, ALDH3A2, RCAN2, SNTB1, BSG, IFITM1, PLA2G2A, PFKL, NEK7, MB, KLHL41, BHMT2, TNC, ATP1A1, SLC17A9, DRAM1, COXFA4L2, RGN, RNH1, CHD9, TMEM230,
CLEC2B, ANXA6, FXYD1, TBCB, SERPIND1, NUPR1, CXCL9, CAPZB, ITIH2, RRBP1, TENM3, ANGPT1, BST2, PLBD1, FGA, SFTPA2, DMD, DDR2, SFTPC, FLOT1, DENND1B, HSPB8, CHP1, VKORC1, CD74,
ATP6V0E1, GRB14, DHFR, PON3, EPS8L2, AMPD3, ATP13A3, IMPA2, ARL6IP5, ADAMTSL3, RGL1, NRN1, CASP10, PIEZO2, FHL1, AKT1, NNAT, IL17B, COL9A3, PGGHG, CNPY3, CSTB, RHOBTB3, CPM, MPZL2,
SMPX, SPRY1, ITGA6, AQP5, ASGR2, CALR, PRNP, CCL8, PRSS21, CCL4, LUM, EFEMP2, EPAS1, PPL, ACSL1, PPP1R1A, HSPB7, HK2, LAMA4, TXLNA, KDM3A, PGRMC2, CXCL10, SERPINB8, CYP26B1,
LSR, STK26, GSE1, PCYOX1, CHST2, DENND2B, ARHGEF12, FGL2, TNNC1, IL1RN, SUMO3, EHBP1, NPTN, CDH3, NES, MYH3, NFIC, DDX3Y, HLA-F, PCNA, HCRTR1, SLC16A1, HOPX, S100A4, SLC39A8
